Organism: Homo sapiens
Source: Enrichr library LINCS L1000 Chem Pert
Set type: genes differentially expressed after treatment with a drug or compound
Resource: https://clue.io/

Up-regulated or higher (59):
- POLD4 (DNA polymerase delta 4, accessory subunit)
- CASKIN2 (CASK interacting protein 2)
- ATP6V1C1 (ATPase H+ transporting V1 subunit C1)
- VIPAS39 (VPS33B interacting protein, apical-basolateral polarity regulator, spe-39 homolog)
- HLTF (helicase like transcription factor)
- ADH5 (alcohol dehydrogenase 5 (class III), chi polypeptide)
- AASS (aminoadipate-semialdehyde synthase)
- PPAN (peter pan homolog)
- CDH3 (cadherin 3)
- MNAT1 (MNAT1 component of CDK activating kinase)
- MOG (myelin oligodendrocyte glycoprotein)
- ATF4 (activating transcription factor 4)
- CDKN1C (cyclin dependent kinase inhibitor 1C)
- CD55 (CD55 molecule (Cromer blood group))
- FOXC2 (forkhead box C2)
- AP1M2 (adaptor related protein complex 1 subunit mu 2)
- P2RY13 (purinergic receptor P2Y13)
- C1QB (complement C1q B chain)
- ARHGEF3 (Rho guanine nucleotide exchange factor 3)
- HLF (HLF transcription factor, PAR bZIP family member)
- DNAI2 (dynein axonemal intermediate chain 2)
- DNASE1L1 (deoxyribonuclease 1 like 1)
- BRCA2 (BRCA2 DNA repair associated)
- C1QA (complement C1q A chain)
- EPAS1 (endothelial PAS domain protein 1)
- DUSP22 (dual specificity phosphatase 22)
- ARHGAP35 (Rho GTPase activating protein 35)
- ALG12 (ALG12 alpha-1,6-mannosyltransferase)
- CARMIL1 (capping protein regulator and myosin 1 linker 1)
- GYS1 (glycogen synthase 1)
- CCL25 (C-C motif chemokine ligand 25)
- COPZ2 (coat protein complex I subunit zeta 2)
- KNL1 (kinetochore scaffold 1)
- CLN5 (CLN5 lysosomal BMP synthase)
- EFCAB11 (EF-hand calcium binding domain 11)
- ATP2B1 (ATPase plasma membrane Ca2+ transporting 1)
- NPRL3 (NPR3 like, GATOR1 complex subunit)
- HEBP1 (heme binding protein 1)
- TMEM258 (transmembrane protein 258)
- FRZB (frizzled related protein)
- SMC1A (structural maintenance of chromosomes 1A)
- UTP25 (UTP25 small subunit processome component)
- CCR9 (C-C motif chemokine receptor 9)
- LMO4 (LIM domain only 4)
- ZNF148 (zinc finger protein 148)
- DDIT4 (DNA damage inducible transcript 4)
- GRIK1 (glutamate ionotropic receptor kainate type subunit 1)
- ANKRA2 (ankyrin repeat family A member 2)
- APEH (acylaminoacyl-peptide hydrolase)
- ENTREP3 (endosomal transmembrane epsin interactor 3)
- JPT2 (Jupiter microtubule associated homolog 2)
- UBQLN2 (ubiquilin 2)
- SH3BP5 (SH3 domain binding protein 5)
- AMACR (alpha-methylacyl-CoA racemase)
- STUM (stum, mechanosensory transduction mediator homolog)
- PTK2B (protein tyrosine kinase 2 beta)
- EPS8L1 (EPS8 signaling adaptor L1)
- ITGB1BP1 (integrin subunit beta 1 binding protein 1)
- CD86 (CD86 molecule)

Down-regulated or lower (25):
ACSF2, AMPH, AOAH, APC2, ARHGAP25, ATP5MJ, BCAT1, C2CD2, CD320, CTNNA1, CYP1A1, DLK2, DSN1, EGFR, EHBP1, GINS1, GNAT1, ITSN1, KRT31, MELK, OXCT1, PPID, PYGL, SINHCAF, ZNF132

Set: CPC006 SW620 6H-menadione-10.0
